# RTF2

Organism: Homo sapiens
Source: CM4AI KOLF21J CRISPRi Gene Perturbation Atlas, Harmonizome

Up-regulated genes (325):
ZBBX, ERVW-1, SP100, B4GALNT1, GPR162, RPL37, LINC02798, STAB1, CPA4, GIPR, JAKMIP1, WFDC6, OSBPL9, SNX15, CRCP, FGD2, CCDC177, ILKAP, FKBP1C, NOTCH2NLB, DRAP1, NR5A1, ELF4, RSPH10B2, OR2H2,
LCN15, B3GALT9, UBE2G1, OR13A1, RAMP3, SPC25, IL4I1, COL9A2, SOWAHB, PLK5, FANCA, ASB12, SALL2, RBPJL, E4F1, COPZ2, LTF, ASCL3, EGF, ANKRD11, TMEM209, ZKSCAN2, C11orf42, LRTM1, USP10,
ROBO4, SASH3, TPTE, SLX1A, OTUD6A, COL7A1, TPTE2, ORM2, ITGB7, SDC3, NFAM1, CACNA1I, ALX3, HLF, MEIKIN, C9orf78, HMX1, NHLH1, AKR1B15, MS4A6E, LDLRAD2, TP63, SLC6A18, ZNF831, TMPRSS11E,
SLC5A2, RPL36A, OR51B2, AKAP10, HSH2D, PGAM4, IDUA, TIMM22, SLC22A16, CPZ, MAGED4, ZNF705D, RPEL1, HAUS4, PLAAT2, H4C3, SARDH, ATF1, QNG1, GDF10, TREH, KCNJ11, KCTD14, DHRS2, CHORDC1,
ZNF408, ACSL6, GOLGA8K, LYNX1, PSMD5, HSPA4L, POT1, ARFGEF2, MAP1LC3C, GADL1, ZNF839, GDA, RPL41, PROB1, ZMYND15, PPM1A, CLTA, EXTL1, HEXIM1, IGF2BP1, OTP, PIERCE2, MSMP, KIF4B, POLR3K,
BRD7, VPS51, DDX43, ANKRD17, MAN1A2, ZNF623, ZAR1, CTDNEP1, MLIP, SBK2, TRPC7, TRIM74, ANKRD33, POU3F3, BMPR1B, RNASEL, FAM161B, PPP1R1A, PRND, GREP1, MEIS1, SLC10A4, MLC1, CD6, C14orf39,
PCDHAC1, IFIT2, NBPF8, RHOXF2, OR1F1, RBM20, WAS, ZNF763, MOG, RASSF6, RAB11FIP1, GNA15, ZNF445, FRG2C, SPATA31G1, ATG16L2, CCDC9, BMAL1, P2RX7, ICMT, TMEM213, GATA4, AHNAK2, DPYSL4, ISL2,
ECEL1, KCNT1, GABRG2, SCARA5, CYP27B1, DNAAF19, IZUMO1, KLHL24, HHAT, NXPH4, TMEM132D, TOR1A, RSPH14, AGBL1, CALY, COL11A2, H1-10, ARMC9, KCNK2, BGN, PRDM6, CCR3, EIF4E2, REP15, FGF16,
NTRK1, TMEM229B, WDR93, TMEM74, ALOX12, CNTD1, G0S2, SLC47A1, WNT3A, WAC, TAF7L, DKC1, ANGPTL7, GPR34, MBD3L3, TAFA3, TM6SF2, MMRN2, RGPD4, ARHGEF15, HBZ, CEP78, TMPRSS12, MROH5, RPS27,
H2AC21, ASB10, LEMD1, DHRS1, LYRM1, PGM5, TEKT5, BTK, ADGRE3, CRKL, LDB2, ZGLP1, XNDC1N, SLC1A2, TCAIM, EPCIP, BCAN, TPH2, RBM42, PCDH12, KIF12, MT2A, TTC16, UBE2L5, SLC46A1,
BCL7A, GYPE, PIK3R4, GRIN3A, PLN, CSNK2B, SEMA4C, FER1L6, RRH, ATP6V0D1, AQP7B, GPR22, PEX10, PLCL1, GDF6, SIGLEC15, AGL, BRICD5, GPR171, KCNIP2, FMO5, HPR, CCDC175, KIF2C, TWIST2,
TPCN2, ACTG2, ZNF565, DEFB131B, ANXA6, APOH, ADGRA1, SPMIP8, TASOR, C17orf78, DMRTB1, HLA-G, BYSL, MYH3, LCN10, B3GNT9, TBC1D28, GPR149, VWA3A, MMP21, PSORS1C2, RFX4, SLC52A1, GJA4, SEPTIN4,
UHRF2, ISL1, GPR26, TNFRSF25, ADAM18, LYPD5, YPEL2, TAS2R43, ANAPC2, VCX, RPL35A, PRELP, MEIS2, SPINK13, RALBP1, LOC124901449, SLC16A11, PTH2, ZNF407, NPPC, EGFL6, FCGR2A, PRDM16, MZB1, INSYN1
